Organism: Homo sapiens
Source: Enrichr library LINCS L1000 Chem Pert
Set type: genes differentially expressed after treatment with a drug or compound
Resource: https://clue.io/

Up-regulated or higher (25):
DNMT1 CDC42EP1 JPT2 CCDC144A GAPDH ALDH7A1 AP3S2 SMARCA4 PAK4 SFRP1 PLS1 VIPAS39 ATN1 CALU HADHA AMZ2 SYNGR3 CENPN AKAP13 AHCYL2 CTSZ KRIT1 IL16 RNMT CCDC81

Down-regulated or lower (4):
CHRNA5 ZNF821 ZNF83 ZNF862

Gene set: CPC008 VCAP 6H-kuc103885 kuc103885n-10.0
